Gene set: CPC006 A673 6H-piplartine-10.0
Species: Homo sapiens
Database: Enrichr library LINCS L1000 Chem Pert
Set type: genes differentially expressed after treatment with a drug or compound
Resource: https://clue.io/

Up-regulated or higher (123):
- ACSBG1 (acyl-CoA synthetase bubblegum family member 1)
- ADAMTS1 (ADAM metallopeptidase with thrombospondin type 1 motif 1)
- ADCYAP1 (adenylate cyclase activating polypeptide 1)
- ADH5 (alcohol dehydrogenase 5 (class III), chi polypeptide)
- AKR1B1 (aldo-keto reductase family 1 member B)
- AKTIP (AKT interacting protein)
- ALDOB (aldolase, fructose-bisphosphate B)
- ALG12 (ALG12 alpha-1,6-mannosyltransferase)
- ANKRD10 (ankyrin repeat domain 10)
- AOX1 (aldehyde oxidase 1)
- AP2S1 (adaptor related protein complex 2 subunit sigma 1)
- APEH (acylaminoacyl-peptide hydrolase)
- APOBEC3A (apolipoprotein B mRNA editing enzyme catalytic subunit 3A)
- APOE (apolipoprotein E)
- AQP1 (aquaporin 1 (Colton blood group))
- ARID4B (AT-rich interaction domain 4B)
- ASMTL (acetylserotonin O-methyltransferase like)
- ASRGL1 (asparaginase and isoaspartyl peptidase 1)
- ATP1B1 (ATPase Na+/K+ transporting subunit beta 1)
- ATP6V0C (ATPase H+ transporting V0 subunit c)
- ATXN2L (ataxin 2 like)
- AURKA (aurora kinase A)
- BACE1 (beta-secretase 1)
- BAZ2A (bromodomain adjacent to zinc finger domain 2A)
- BBX (BBX high mobility group box domain containing)
- BCL2L14 (BCL2 like 14)
- BCL6 (BCL6 transcription repressor)
- BCL7C (BAF chromatin remodeling complex subunit BCL7C)
- BHLHE40 (basic helix-loop-helix family member e40)
- C11orf71 (chromosome 11 open reading frame 71)
- C2orf72 (chromosome 2 open reading frame 72)
- C5 (complement C5)
- CAB39 (calcium binding protein 39)
- CACNB2 (calcium voltage-gated channel auxiliary subunit beta 2)
- CAPN10 (calpain 10)
- CCDC59 (coiled-coil domain containing 59)
- CCL17 (C-C motif chemokine ligand 17)
- CCNB1 (cyclin B1)
- CCND2 (cyclin D2)
- CD44 (CD44 molecule (IN blood group))
- CDC45 (cell division cycle 45)
- CDH3 (cadherin 3)
- CFH (complement factor H)
- CHD8 (chromodomain helicase DNA binding protein 8)
- CLN8 (CLN8 transmembrane ER and ERGIC protein)
- CLU (clusterin)
- CMPK1 (cytidine/uridine monophosphate kinase 1)
- COMMD8 (COMM domain containing 8)
- COPS8 (COP9 signalosome subunit 8)
- COQ8A (coenzyme Q8A)
- CPNE3 (copine 3)
- CSNK1A1 (casein kinase 1 alpha 1)
- CTBP1 (C-terminal binding protein 1)
- CTF1 (cardiotrophin 1)
- CYLD (CYLD lysine 63 deubiquitinase)
- CYP1A2 (cytochrome P450 family 1 subfamily A member 2)
- CYP2R1 (cytochrome P450 family 2 subfamily R member 1)
- CYP51A1 (cytochrome P450 family 51 subfamily A member 1)
- DICER1 (dicer 1, ribonuclease III)
- DIMT1 (DIM1 rRNA methyltransferase and ribosome maturation factor)
- DLGAP2 (DLG associated protein 2)
- DMAC2 (distal membrane arm assembly component 2)
- DNAAF2 (dynein axonemal assembly factor 2)
- DPM2 (dolichyl-phosphate mannosyltransferase subunit 2, regulatory)
- DTNA (dystrobrevin alpha)
- EDEM2 (ER degradation enhancing alpha-mannosidase like protein 2)
- ELAC2 (elaC ribonuclease Z 2)
- EPOR (erythropoietin receptor)
- ERLIN1 (ER lipid raft associated 1)
- FBXL12 (F-box and leucine rich repeat protein 12)
- FBXW12 (F-box and WD repeat domain containing 12)
- FOXC2 (forkhead box C2)
- GINS2 (GINS complex subunit 2)
- GNAT1 (G protein subunit alpha transducin 1)
- GREM2 (gremlin 2, DAN family BMP antagonist)
- GYG2 (glycogenin 2)
- GYS1 (glycogen synthase 1)
- HAVCR1 (hepatitis A virus cellular receptor 1)
- HEMK1 (HemK methyltransferase 1, mitochondrial release factors N(5)-glutamine)
- HIGD1B (HIG1 hypoxia inducible domain family member 1B)
- HIGD2A (HIG1 hypoxia inducible domain family member 2A)
- HNF4G (hepatocyte nuclear factor 4 gamma)
- HOMER2 (homer scaffold protein 2)
- HSP90B1 (heat shock protein 90 beta family member 1)
- HSPH1 (heat shock protein family H (Hsp110) member 1)
- IGFBP1 (insulin like growth factor binding protein 1)
- LINC00588 (long independently transcribed non-coding RNA 588)
- MELK (maternal embryonic leucine zipper kinase)
- MIA2 (MIA SH3 domain ER export factor 2)
- MMP1 (matrix metallopeptidase 1)
- MNAT1 (MNAT1 component of CDK activating kinase)
- MTCL1 (microtubule crosslinking factor 1)
- MYG1 (MYG1 exonuclease)
- NPHS1 (NPHS1 adhesion molecule, nephrin)
- NPHS2 (NPHS2 stomatin family member, podocin)
- NR0B2 (nuclear receptor subfamily 0 group B member 2)
- ODR4 (odr-4 GPCR localization factor homolog)
- P4HA2 (prolyl 4-hydroxylase subunit alpha 2)
- PACRG (parkin coregulated)
- PATJ (PATJ crumbs cell polarity complex component)
- PCDH7 (protocadherin 7)
- PHGDH (phosphoglycerate dehydrogenase)
- POU3F1 (POU class 3 homeobox 1)
- PRCP (prolylcarboxypeptidase)
- PRKAR1B (protein kinase cAMP-dependent type I regulatory subunit beta)
- PRY (PTPN13 like Y-linked)
- PTK2B (protein tyrosine kinase 2 beta)
- PTMA (prothymosin alpha)
- REEP4 (receptor accessory protein 4)
- REG1CP (regenerating family member 1 gamma, pseudogene)
- SH3BP5 (SH3 domain binding protein 5)
- SLC52A1 (solute carrier family 52 member 1)
- SMC1A (structural maintenance of chromosomes 1A)
- SOX11 (SRY-box transcription factor 11)
- TESK1 (testis associated actin remodelling kinase 1)
- UBE2C (ubiquitin conjugating enzyme E2 C)
- UBQLN2 (ubiquilin 2)
- UGDH (UDP-glucose 6-dehydrogenase)
- UTP14A (UTP14A small subunit processome component)
- XK (X-linked Kx blood group antigen, Kell and VPS13A binding protein)
- XRCC4 (X-ray repair cross complementing 4)
- ZNF10 (zinc finger protein 10)
- ZNF586 (zinc finger protein 586)

Down-regulated or lower (58):
- AAK1 (AP2 associated kinase 1)
- ACHE (acetylcholinesterase (Yt blood group))
- ADRB3 (adrenoceptor beta 3)
- AGPAT1 (1-acylglycerol-3-phosphate O-acyltransferase 1)
- ANO10 (anoctamin 10)
- APMAP (adipocyte plasma membrane associated protein)
- ASCL1 (achaete-scute family bHLH transcription factor 1)
- B4GALT4 (beta-1,4-galactosyltransferase 4)
- BAHD1 (bromo adjacent homology domain containing 1)
- BAZ2A (bromodomain adjacent to zinc finger domain 2A)
- BFSP1 (beaded filament structural protein 1)
- CD27 (CD27 molecule)
- CD3E (CD3 epsilon subunit of T-cell receptor complex)
- CDC14B (cell division cycle 14B)
- CDC34 (cell division cycle 34, ubiquitin conjugating enzyme)
- CIB2 (calcium and integrin binding family member 2)
- CNDP2 (carnosine dipeptidase 2)
- CPNE6 (copine 6)
- CRBN (cereblon)
- CTNNA1 (catenin alpha 1)
- CUL9 (cullin 9)
- CYP2E1 (cytochrome P450 family 2 subfamily E member 1)
- DNAJC9 (DnaJ heat shock protein family (Hsp40) member C9)
- DUSP10 (dual specificity phosphatase 10)
- EFHC2 (EF-hand domain containing 2)
- ENPP1 (ectonucleotide pyrophosphatase/phosphodiesterase 1)
- ERG28 (ergosterol biosynthesis 28 homolog)
- EYA2 (EYA transcriptional coactivator and phosphatase 2)
- FKBP14 (FKBP prolyl isomerase 14)
- FLJ42627 (uncharacterized LOC645644)
- GRAMD1C (GRAM domain containing 1C)
- GRB10 (growth factor receptor bound protein 10)
- H2BC8 (H2B clustered histone 8)
- HBS1L (HBS1 like translational GTPase)
- HLA-DRA (major histocompatibility complex, class II, DR alpha)
- HS3ST1 (heparan sulfate-glucosamine 3-sulfotransferase 1)
- ID4 (inhibitor of DNA binding 4)
- IGF1R (insulin like growth factor 1 receptor)
- IL20RA (interleukin 20 receptor subunit alpha)
- ITGA8 (integrin subunit alpha 8)
- ITSN1 (intersectin 1)
- KCNA3 (potassium voltage-gated channel subfamily A member 3)
- KSR1 (kinase suppressor of ras 1)
- LPAR2 (lysophosphatidic acid receptor 2)
- LPGAT1 (lysophosphatidylglycerol acyltransferase 1)
- NRP2 (neuropilin 2)
- NTRK2 (neurotrophic receptor tyrosine kinase 2)
- PPIG (peptidylprolyl isomerase G)
- PPP4C (protein phosphatase 4 catalytic subunit)
- SESN1 (sestrin 1)
- SMYD3 (SET and MYND domain containing 3)
- TALDO1 (transaldolase 1)
- TANC2 (tetratricopeptide repeat, ankyrin repeat and coiled-coil containing 2)
- TBC1D9B (TBC1 domain family member 9B)
- TMEM230 (transmembrane protein 230)
- TP53BP1 (tumor protein p53 binding protein 1)
- TRAM2 (translocation associated membrane protein 2)
- ZNF821 (zinc finger protein 821)
